CPC014 VCAP 24H-v2264-10.0
Homo sapiens, Enrichr library LINCS L1000 Chem Pert

Set type: genes differentially expressed after treatment with a drug or compound
Resource: https://clue.io/

Up-regulated or higher (32):
- NOTCH1 (notch receptor 1)
- ZNF500 (zinc finger protein 500)
- CBFA2T2 (CBFA2/RUNX1 partner transcriptional co-repressor 2)
- DNAJC9 (DnaJ heat shock protein family (Hsp40) member C9)
- STAT5B (signal transducer and activator of transcription 5B)
- RPN1 (ribophorin I)
- DIAPH1 (diaphanous related formin 1)
- OXA1L (OXA1L mitochondrial inner membrane insertase)
- GPER1 (G protein-coupled estrogen receptor 1)
- PSME2 (proteasome activator subunit 2)
- CLTA (clathrin light chain A)
- ASB1 (ankyrin repeat and SOCS box containing 1)
- PPP1R14B (protein phosphatase 1 regulatory inhibitor subunit 14B)
- HROB (homologous recombination factor with OB-fold)
- ABCC8 (ATP binding cassette subfamily C member 8)
- CDHR1 (cadherin related family member 1)
- CHRNG (cholinergic receptor nicotinic gamma subunit)
- ZNF586 (zinc finger protein 586)
- CHRDL1 (chordin like 1)
- EGFR (epidermal growth factor receptor)
- GNB5 (G protein subunit beta 5)
- CHIC2 (cysteine rich hydrophobic domain 2)
- NAXD (NAD(P)HX dehydratase)
- DAXX (death domain associated protein)
- RASGRF1 (Ras protein specific guanine nucleotide releasing factor 1)
- DACT1 (dishevelled binding antagonist of beta catenin 1)
- NPM1 (nucleophosmin 1)
- CLEC4A (C-type lectin domain family 4 member A)
- PIK3R3 (phosphoinositide-3-kinase regulatory subunit 3)
- OXCT1 (3-oxoacid CoA-transferase 1)
- ACO2 (aconitase 2)
- CIZ1 (CDKN1A interacting zinc finger protein 1)

Down-regulated or lower (29):
ACOX1, AFF1, APOOL, ARL8B, ARMC1, C6orf62, CAPG, CAPZA2, CD86, CD8A, DNASE2, DTNA, ENDOU, ETF1, HAVCR1, HSPG2, ITGA5, ITPR2, KLHL35, KRT19P2, LLPH, ME2, NFIB, RBCK1, RRN3,
SMNDC1, YWHAH-AS1, ZNF148, ZSCAN32
